# CPC019 A375 6H-BRD-K83816656-10.0

Organism: Homo sapiens
Source: Enrichr library LINCS L1000 Chem Pert
Set type: genes differentially expressed after treatment with a drug or compound
Resource: https://clue.io/

Up-regulated or higher (38):
- H2BC8 (H2B clustered histone 8)
- PTK2B (protein tyrosine kinase 2 beta)
- GHR (growth hormone receptor)
- SOS2 (SOS Ras/Rho guanine nucleotide exchange factor 2)
- GRN (granulin precursor)
- MELK (maternal embryonic leucine zipper kinase)
- ITGA4 (integrin subunit alpha 4)
- CAPRIN1 (cell cycle associated protein 1)
- CALM1 (calmodulin 1)
- NPRL3 (NPR3 like, GATOR1 complex subunit)
- AKAP13 (A-kinase anchoring protein 13)
- FBXO11 (F-box protein 11)
- CALHM2 (calcium homeostasis modulator family member 2)
- CCDC86 (coiled-coil domain containing 86)
- CRY2 (cryptochrome circadian regulator 2)
- IGHM (immunoglobulin heavy constant mu)
- EXOSC4 (exosome component 4)
- GYS1 (glycogen synthase 1)
- ATN1 (atrophin 1)
- HSPH1 (heat shock protein family H (Hsp110) member 1)
- ANXA2P1 (annexin A2 pseudogene 1)
- KBTBD11 (kelch repeat and BTB domain containing 11)
- CD8B (CD8 subunit beta)
- RPS6KB1 (ribosomal protein S6 kinase B1)
- TLCD3A (TLC domain containing 3A)
- PGAM1 (phosphoglycerate mutase 1)
- CALCRL (calcitonin receptor like receptor)
- HHEX (hematopoietically expressed homeobox)
- ANGEL2 (angel homolog 2)
- JMJD7 (jumonji domain containing 7)
- APC2 (APC regulator of Wnt signaling pathway 2)
- MARS1 (methionyl-tRNA synthetase 1)
- ADH5 (alcohol dehydrogenase 5 (class III), chi polypeptide)
- ARFGAP1 (ARF GTPase activating protein 1)
- COL11A1 (collagen type XI alpha 1 chain)
- DNAH3 (dynein axonemal heavy chain 3)
- CCDC144A (coiled-coil domain containing 144A)
- ATF2 (activating transcription factor 2)

Down-regulated or lower (28):
CRBN CMAS NTRK2 PPID HMOX1 ABCF3 CCKAR ATP6V1E1 LAMA2 CASP1 ASAP2 KCNA6 STAMBP ASXL2 ARHGAP25 ATXN1 SQOR CCNC ACRV1 ASAP3 EPB41L1 FHL2 ALX3 AP1M2 LPGAT1
TP53BP1 BIRC3 USP1
